Organism: Homo sapiens
Source: Enrichr library LINCS L1000 Chem Pert
Set type: genes differentially expressed after treatment with a drug or compound
Resource: https://clue.io/

Up-regulated or higher (24):
AP1S1, IDUA, AAGAB, CDK1, SIGLEC8, ZNF83, PRG4, ATG12, IL16, TPI1, NOP14-AS1, BTF3P11, KDR, PTBP2, ZNF821, EIF4E, NPRL3, IFT81, KNL1, PATJ, ART3, ZNF862, PSMA7, CA14

Down-regulated or lower (47):
- ABL1 (ABL proto-oncogene 1, non-receptor tyrosine kinase)
- ACAT2 (acetyl-CoA acetyltransferase 2)
- ADCY9 (adenylate cyclase 9)
- AFM (afamin)
- APMAP (adipocyte plasma membrane associated protein)
- ARHGEF18 (Rho/Rac guanine nucleotide exchange factor 18)
- ARID4B (AT-rich interaction domain 4B)
- ARRB2 (arrestin beta 2)
- AVEN (apoptosis and caspase activation inhibitor)
- CALU (calumenin)
- CASP2 (caspase 2)
- CCDC30 (coiled-coil domain containing 30)
- CD207 (CD207 molecule)
- CD3E (CD3 epsilon subunit of T-cell receptor complex)
- CDC14B (cell division cycle 14B)
- CDC16 (cell division cycle 16)
- CDK16 (cyclin dependent kinase 16)
- COPS8 (COP9 signalosome subunit 8)
- CPS1 (carbamoyl-phosphate synthase 1)
- CPS1-IT1 (CPS1 intronic transcript 1)
- CREB1 (cAMP responsive element binding protein 1)
- CSGALNACT2 (chondroitin sulfate N-acetylgalactosaminyltransferase 2)
- DBP (D-box binding PAR bZIP transcription factor)
- DCHS2 (dachsous cadherin-related 2)
- DDX19A (DEAD-box helicase 19A)
- DTX2 (deltex E3 ubiquitin ligase 2)
- ENPP1 (ectonucleotide pyrophosphatase/phosphodiesterase 1)
- EXO5 (exonuclease 5)
- FFAR2 (free fatty acid receptor 2)
- GABRQ (gamma-aminobutyric acid type A receptor subunit theta)
- GGCX (gamma-glutamyl carboxylase)
- GPC1 (glypican 1)
- HFE (homeostatic iron regulator)
- HLA-DRA (major histocompatibility complex, class II, DR alpha)
- IMPDH1 (inosine monophosphate dehydrogenase 1)
- ITGA8 (integrin subunit alpha 8)
- KLK13 (kallikrein related peptidase 13)
- LINC00588 (long independently transcribed non-coding RNA 588)
- LSR (lipolysis stimulated lipoprotein receptor)
- NOX4 (NADPH oxidase 4)
- NPBWR2 (neuropeptides B and W receptor 2)
- PIN1 (peptidylprolyl cis/trans isomerase, NIMA-interacting 1)
- PMP22 (peripheral myelin protein 22)
- RARB (retinoic acid receptor beta)
- TMEM230 (transmembrane protein 230)
- WASHC4 (WASH complex subunit 4)
- ZNF586 (zinc finger protein 586)

Gene list: CPC017 NPC 24H-isoreserpine-10.0
